# KUC104240N

Organism: Homo sapiens
Source: Enrichr library LINCS L1000 Chem Pert Consensus Sigs
Set type: genes differentially expressed after treatment with a drug or compound
Resource: https://maayanlab.cloud/sigcom-lincs/#/Download

Up-regulated or higher (246):
ABR, ACKR3, ACLY, ACSL5, ACTA2, ADCY9, AGR2, AGRN, AK4, AKR1C1, AKR1C2, AKR1C3, ALDH18A1, ALDH3B1, ALDH5A1, ALDOA, AMIGO2, ANO10, AP1S2, AQP3, ASCL1, ATIC, ATP10A, BCAT1, BICC1,
BRD3, BRD8, CA12, CADM1, CALB1, CALML3, CANX, CAPN2, CAST, CCDC86, CD74, CDC45, CDCA4, CEACAM5, CFD, CIAO3, CIT, CLTB, COL4A2, COMT, COPG1, COQ8A, COXFA4L2, CPA3, CREB3L1,
CRH, CRIP2, CRLF1, CRTAC1, CSF1R, CSGALNACT1, CTIF, CTSE, CX3CR1, CYBB, CYP46A1, CYTIP, DDX19A, DHFR, DHRS2, DMD, DNAJA3, DTL, DTX4, EDAR, EGLN1, EGLN3, EHD3, EIF2S3, EIF4G1,
ELAVL1, ENTPD3, EPHA3, EPHB3, EPHX1, ERBB4, F13A1, FABP4, FARSA, FBP1, FCN1, FERMT1, FHOD3, FOXD1, FZD6, G0S2, GAD1, GAS6, GLUD2, GPI, GPX2, GZMB, HELLS, HEY1, HNMT,
HPGD, HSD17B2, HSPA8, HTRA1, HUWE1, ID4, IGF1R, IL1R2, INSR, INTS3, IRAK1, ITGBL1, IVL, JAG1, JAG2, KANK1, KCNJ15, KLF2, KLF5, KLK10, KLK11, KLK12, KRT13, KRT20, KRT5,
KRT8, LAMC1, LAMP5, LGALS3BP, LILRB4, LPAR6, LRP4, LYZ, MAST4, MCCC2, MCTP1, MECOM, METRN, MKNK1, MME, MPRIP, MRPS2, MYBPC1, MYCL, MYO5C, NCOR2, NDNF, NEDD9, NFATC3, NME4,
NOTCH3, NPAS2, NPDC1, NUP62, OAS2, OAS3, OBSL1, P4HB, PADI3, PDE10A, PDGFRB, PEBP1, PF4, PFKL, PHLDA3, PHLPP1, PKP3, PKP4, PLXNA1, PLXNA2, POU4F1, PPARG, PPIF, PRKCA, PRRC2B,
PSCA, PTGER2, PTPRE, PUF60, PURA, QKI, RASA4, RBBP7, RBM34, RCBTB2, REEP5, RFC2, RIPOR2, RNASET2, RNF128, RNF187, RPS4Y1, RUNX1, S100A12, S100A2, S100P, SAMD9, SAMHD1, SEMA3C, SERPINA1,
SIGLEC15, SLC14A1, SLC25A1, SLC6A8, SLC7A1, SMAD6, SMYD2, SORBS3, SORL1, SOX9, SPINK1, SPINK5, SPRR3, SPTBN1, SRC, STUB1, SULF1, SUV39H1, TBC1D10B, TCAF1, TENT5A, TERF2, TEX261, TFF3, TGFA,
TGFBI, THAP11, THEM6, TLR4, TNS3, TRH, TRIM29, UBE3C, UBL4A, UPK3B, VDAC1, WFDC1, YWHAE, ZBED1, ZC3H4, ZEB2, ZNF160, ZNF512B, ZNF586, ZNF665, ZNF91

Down-regulated or lower (248):
ACOT13 ADGRF5 ADRB2 ALB ALDH1A1 ALDH2 ALDOB ANXA3 AOX1 APOC2 AREG ARHGAP29 ARHGDIB ARMCX2 ARNT2 ASS1 ATF3 AZGP1 BBOX1 BCAP29 BEX1 BEX4 BIK BLVRB BTBD3
C1S CA11 CALD1 CAMTA1 CAPG CCK CCL20 CCN1 CCNL1 CD164 CD40 CD79A CD81 CD83 CDC20 CDH3 CDKN1C CFB CGRRF1 CHGB CHI3L1 CHI3L2 CITED2 CLDND1 CLIC4
CLMN COA1 COL4A3 COLEC12 CRABP1 CRABP2 CREM CSRP2 CTSK CXCL1 CXCL14 CXCL2 CXCL8 CYBRD1 CYCS DDX39A DLD DUSP2 EFHD1 EGR2 ELOVL4 ELOVL5 ETNK1 EXT1 F2RL1
FAM117A FBXO3 FIS1 FOXN3 FRZB FSTL1 FZD7 GAS1 GCH1 GGH GNAI1 GNAS GNG12 GOLGA8H GOLT1B GPNMB GPR37 GPX1 GRB14 GREM1 GSDME GSTT1 HACD1 HHEX HMG20B
HMGN4 HOXB2 HSD17B6 IFNGR1 IGFBP2 JAM3 JPT1 KCNN2 KLF10 KRT19 LCN2 LDB2 LGALS1 LPAR1 LTF LY6E LYN MAGEB2 MAP7 MED21 MED28 MEIS1 MFAP4 MFN1 MICA
MICAL1 MLF1 MMP1 MMP9 MRPS10 MSMO1 MT1E MT1G MT1HL1 MT2A MXRA7 NAMPT NEK3 NEU1 NFIL3 NMU NNMT NPY NR4A2 NUDT11 NUP58 NUP85 NUPR1 OAT OGN
OLFM1 OXA1L P2RX5 PACSIN3 PALLD PAMR1 PAQR3 PDLIM3 PDLIM4 PDP1 PEG10 PEG3 PKIG PLAAT4 PMP22 POLR3G POSTN PRKAR2B PRNP PROM1 PRUNE2 PTP4A1 PTPRD PTTG1 PXDN
RAB33A RAMP1 RARRES1 RARRES2 RBX1 RCHY1 RGS10 RGS2 RRAS2 RUFY3 S100A14 SAV1 SC5D SCG5 SCGB1D2 SCGB2A1 SCGB2A2 SEL1L3 SELENOW SERPINA3 SERPINE2 SERPING1 SF3B5 SGK1 SGPP1
SHTN1 SLC5A6 SMURF2 SNX10 SNX11 SOD2 SOX11 SPINK2 SPON2 SQSTM1 SRPX ST6GAL1 ST6GALNAC5 ST8SIA1 STAM STK17A STX1A TCEAL9 TDO2 TEX30 TMEM123 TMEM131L TMEM158 TMEM176B TMEM230
TMEM255A TMEM38B TMSB15A TNC TNFAIP3 TOX TPST1 TRIM2 TRMT11 TUBA1A TUBB2A UBE2S VAT1 VCPKMT VIM WASF1 WDR19 WFDC2 WIPI1 WLS WT1 YPEL5 ZFPM2
